# Rifaximin_NCI-H1573

Organism: Homo sapiens
Source: Harmonizome dataset Tahoe Therapeutics Tahoe 100M Perturbation Atlas
Set type: drug perturbation
Association: gene-drug perturbation associations by differential expression of gene following drug perturbation
Measurement: gene expression by RNA-seq

Rifaximin perturbation in NCI-H1573 cell line (Tahoe Therapeutics)

Increased expression (100):
EGFR, GNPDA1, GCLC, NGLY1, ASPH, RPL7, OGA, KCNMA1, LMO7, CAMTA1, ZC3H11A, GOLGB1, GFPT1, HYOU1, ANKRD10, FAM13A, HDLBP, HNRNPU, DSPP, AHNAK, SUCO, EGLN3, FNIP1, PPP1R15A, MYH9,
CANX, PLEC, YEATS2, LAMB3, TBC1D22A, RAB27B, TMEM165, PTPRM, CD55, BACE2, EIF4B, KLF5, NDE1, SLC5A3, HERC4, HIVEP2, KANSL1, ARCN1, TMED2, RBM39, ZBTB1, HNRNPA2B1, MARF1, PDIA5, NFE2L1,
BIRC3, LIMCH1, GRB10, SLK, PPP2R2A, DDX6, HNRNPDL, CTNNA1, SEC24D, GBE1, HSP90B1, ANKLE2, ARHGAP21, DYNC2I1, FLNB, UBE4B, LARGE1, PDXDC1, ARRDC3, CASC3, ARF4, HNRNPA3, ACIN1, CPEB2, ALG11,
SFXN1, EGLN1, ANXA1, EIF2AK3, ESYT2, YY1AP1, ATXN1, ABLIM1, HOOK2, ANKIB1, SREBF2, ADAM20, KDM5B, ADGRF1, SRP54, CYFIP1, DDX17, SQSTM1, PRKAR1A, GOLGA3, LYST, COPB1, MLEC, DYNC1H1, ZNF185

Decreased expression (100):
GAPDH, MT2A, ERO1A, PHLDA1, NDRG1, LOC112694756, FTL, CYP24A1, TMSB10, ELL2, UBC, RPLP1, JMJD1C, MCL1, FTH1, NAMPT, PKM, OSMR, ENO1, RPS3, SEC61G, PDE4D, TPT1, BLZF1, STC1,
EGR1, SEMA3C, RPS25, MT1X, LDHA, CES1, CAV1, MCTP1, TSC22D2, CST3, LAMC2, RPL37A, VMP1, AGO2, RPS27A, CCNL1, THSD4, RUNX1, NFKB1, CEACAM6, PABPC1, CDCP1, TXNRD1, RPS6, RPS23,
RTN4, SHANK2, LRP1B, SRRM2, SLC25A37, AREG, GPRC5A, S100A10, ITGA2, RPLP0, KMT2E, RPL19, SLC38A1, RPS8, ITGB1, ELF3, FOXP1, CXCL8, S100A11, RPL31, IER3, ACTG1, RPS24, SLC38A2, ANKRD17,
EPAS1, PITPNC1, RAB7A, DTNA, ABL2, CPE, NABP1, CSNK1E, RPL36, RABGEF1, PDLIM5, RPL34, CIB1, CDK2AP2, MAP7, COXFA4L3, GRAMD1B, RPS2, RPL30, RPLP2, ACSL3, MYO1E, HSP90AA1, LANCL2, POTEF
